# FORSKOLIN IBMX

Organism: Homo sapiens
Source: PTMsigDB
Category: sites that change under a treatment, curated by PhosphoSitePlus

Proteins with sites that go up (5):
- PDE4D (phosphodiesterase 4D): S126 up; PMID 12023945, 16973330, 15131123
- RAF1 (Raf-1 proto-oncogene, serine/threonine kinase): S259 up; S43 up; PMID 12801936, 11971957, 15899852
- ITGB4 (integrin subunit beta 4): S1364 up; PMID 17615294, 20870721
- PDE4A (phosphodiesterase 4A): S145 up; PMID 12023945, 15738310, 18095939
- CFTR (CF transmembrane conductance regulator): S660 up; S737 up; S795 up; S813 up; PMID 1716180, 11053017
